# CRCGN012_HEPG2_24H:I15

Organism: Homo sapiens
Source: Harmonizome dataset Carcinogenome Chemical Perturbation Carcinogenicity Signatures
Set type: small molecule perturbation
Association: gene-small molecule perturbation associations by differential expression of gene following small molecule perturbation
Measurement: gene expression by L1000 assay

sodium 4-((e)-{5-methoxy-4-[(e)-(4-methoxyphenyl)diazenyl]-2-methylphenyl}diazenyl)benzenesulfonate 5.08 um perturbation at 24 h in HEPG2 (Carcinogenome)

Increased expression (16):
ABCC5, CYCS, RPL39L, MAMLD1, GATA3, TIMM22, MSRA, SUV39H1, STIMATE, NLRP2B, CXCR4, INPP4B, CARMIL1, CEP57, LRRC20, CBR3

Decreased expression (29):
IARS2, PCNA, HSD17B11, YTHDF1, DNAJA3, ZNF586, VAT1, KDM3A, SLC25A13, ST6GALNAC2, DNM1L, LDHD, STUB1, POLR2I, SLC7A5, SESN1, MAP4K4, CDC25B, CHMP4B, ITFG1, FOS, SSBP2, CRTAP, TMEM147, CTCF,
BRD7, PKIG, ABCC1, RBM15B
